# MCF7 2-METHOXYESTRADIOL 10UM 24H

Organism: Homo sapiens
Source: Enrichr library Sciplex Drug Perturbation Signatures 2025
Set type: genes differentially expressed after treatment with a drug or compound
Resource: https://jaspar.elixir.no/

Up-regulated or higher (499):
ACTN4, UBE2E1, DDX56, RCOR1, LDHA, GRB2, ATOSA, OSBPL2, CIRSR, TFF1, TUBA1B, ATXN1, SYTL2, SERPINA2, ADNP, SETD2, LRRC58, RABEP1, NAV1, BASP1, FNDC3B, NCKAP5, COX6C, FTH1, RPS29,
SVIL, TAB2, HS2ST1, CPA6, CLTC, POLR2A, STK38, WAC, SETD1B, CCSER1, SPECC1, PACS1, TOR1A, EPS15L1, GNA13, PIP5K1A, TAF1, MAST4, KDM5B, RPS21, GPHN, SPPL2A, MCL1, PSME4, SARS2,
NDUFAF6, ERBB4, KMT5B, GULP1, FOXK2, SREK1, CEMIP2, COPE, ANKUB1, RNASE12, PPP6R3, CELSR2, SAE1, GLCCI1, EMC8, BCAS2, ALCAM, MRPL13, LLGL2, VTI1A, PRLR, VPS72, HP1BP3, RPS6KB1, GPRC5A,
OLA1, KMT2E, SCD, PLK1, STYX, SMURF2, KPNA2, TMEM87A, ANKRD17, PPP2R5C, SLC9A8, SRFBP1, GPD2, UBR5, ST3GAL1, MAPKAP1, DKK1, PRR11, PCNX1, KRT13, RPL10A, LOC112694756, ACADVL, GNAS, DAAM1,
FNBP1, ZNF782, SPTAN1, SPSB1, PTPRA, RPL37A, CXCL12, FLNA, SPTSSB, ABTB2, PRC1, STK10, KSR1, PHACTR2, GSK3B, NRIP1, NRCAM, KCNK1, ADD1, RAP1GDS1, ZC3H4, TPD52L1, SLC25A32, RPS15, USP15,
STC2, AACS, SRPK1, H2BC8, SIPA1L1, MAPKAPK2, RPL31, EML1, STARD13, ASTN2, MNAT1, PPP2R5E, SRGAP1, TFAP2A, GTF2F2, ARPC5L, CUEDC1, YY1, ARID1B, TULP4, TOP1, EFTUD2, CDC14A, CMSS1, DTNA,
SEM1, PSMD6, CXXC5, SGMS1, KCNK6, ZNF706, ACTN1, POLH, FUT8, JUP, SBNO1, GNA14, CSAD, SFMBT2, TCF7L2, NEURL1B, PURA, ZFAND6, MRPS11, ATXN2, ASH1L, EIF2B2, PPM1D, ASCC3, PYGB,
TANC2, SPAG9, TMSB10, NAA50, HERC1, WIPI1, ARPC3, MED13, PERP, TGFB2, POLR2B, JARID2, NCOA2, PSMB5, DPEP2, SERPINA3, MDM2, VHL, ZFAND3, MEIS1, NRG3, BBX, ELP4, HNRNPC, HSPB1,
IGFBP4, STIP1, CLSTN2, CAPZB, TIMP3, REV3L, PTEN, PPDPF, CCNB1, TSPAN15, TMEM131, BMPR1A, SUPT20H, KRT80, VMP1, H2AC6, HSPA9, GFPT1, VASP, SLC7A1, RPS17, DDX5, MTSS2, UBE2R2, IGSF1,
FBXO34, LMX1B, YES1, KRT10, LURAP1L, TPD52, MAP4, DHCR7, S100A11, MARK2, HECTD4, ZCCHC14, VAV2, RBM25, EXT1, TUBA1A, KTN1, DAPK3, SPINT2, SULT2B1, FAM222B, CLASP2, MYT1, TPX2, NUP210L,
SND1, ERRFI1, SMG6, NAA25, RAB40C, GPSM2, ARHGEF3, EEF1A2, SRPK2, IGFBP5, TIMP1, CKS2, RAB22A, ARIH1, GSN, RPL28, INTS6, CST3, DLG5, KNL1, RAB3GAP1, CDC37, NIPBL, FBXO11, N4BP2L2,
PTGES2, OSBP, PROC, DSTN, MED13L, CENPE, FRMD5, YAF2, NFE2L2, MYL6, CNOT1, P4HB, SLC7A5, FOXC1, YTHDF1, MAP2K4, CNNM2, RPL30, RAB31, LPP, PSPC1, PHF14, USP32, SQSTM1, SLC6A14,
STX3, MAN1A1, UTP23, NOVA1, GNB1, CDPF1, CTBP2, FBXW11, GSPT1, UBE2D2, RAB6A, VCL, NCOA3, TRIO, TASOR2, COP1, MIDN, APOD, DMGDH, ACAP2, CAMKMT, RC3H1, DNAJA1, EEF2, TYW1B,
UNC13B, RAB1A, PSMC5, RAD23B, FRYL, PTPRG, QRICH1, R3HDM1, YWHAQ, FBH1, ULK1, PALLD, TRPM3, NUP153, AURKA, DYRK1A, RPS27, MORF4L2, KPNA4, SSR4, LONP2, CCDC6, AGR2, NUDT5, ATP1B3,
MBNL1, NDUFA10, RIC1, ARHGEF28, LGALS3, RHOBTB3, RANGAP1, SEPTIN9, DDX46, H3-3B, ZNF516, NR6A1, WDR70, CYB5B, AMBRA1, UVRAG, GAS2L3, FXYD3, SCARB1, UBA52, CDC25B, STX8, ZMAT3, STRN3, PUM1,
KDM2A, CA12, RORA, ELF3, TRIM28, SAMD8, REXO2, SLC19A2, CCNT2, ADAR, ZSWIM6, HMOX2, PKP4, KIAA1671, POM121, SFPQ, CCND1, PSMC3, RAD9A, ETFA, MTSS1, PAN3, ARHGAP5, FZR1, ACBD6,
FOXA1, ACER2, CDC42BPA, CRK, SRSF4, HIF1A, SMC4, NADSYN1, ZNF91, PPM1G, ZNF654, ZNF451, SEPTIN11, COMMD1, EIF2AK3, SLC16A7, EIF5B, UBAP2, ADRM1, FAM120A, KIAA1217, ABHD2, CLEC16A, UBB, GGNBP2,
UBL4A, TBX2, MMP16, NPEPPS, HSP90AB1, ENO1, INPP4B, ZMYND11, SETD7, PARD3, MSI2, NUP58, ZNF292, LONRF2, HM13, DNAJC7, GALNT6, ATP6V0D1, BLTP3A, FMN1, POTEF, VPS41, NR3C1, MEF2A, ANKRD50,
TSC22D2, FLNB, GABPB1, ELOF1, RBM14-RBM4, AAK1, HSP90AA1, ZHX3, ZNF609, TUBB4B, RASGEF1B, RSF1, EEF1D, RAD54L2, SULF2, OTUB1, GATAD2A, TMPRSS4, ARID5B, RAB10, RPL35, SPIRE1, ENOX2, G2E3, GAPDH,
BAZ1A, MGLL, GOLPH3, PHPT1, RHOC, MBNL3, ATP6V1H, MB21D2, FARSA, SOX4, CLNS1A, CASK, CDK12, PTRH2, MRTFA, VPS13B, HACD2, ARHGDIA, KRT19, KIF5B, CKAP5, ATP5F1E, GART, ACTG1

Down-regulated or lower (498):
ABCC3, ABLIM1, ABR, ACACA, ADAMTS19, ADCY1, ADGRG6, ADGRV1, ADIPOR2, AGAP1, AGO2, AKAP13, AKAP9, ANAPC5, ANK3, ANKRD11, ANKS1B, ANXA11, AP1M2, AP2M1, APBB2, APP, APPBP2, ARB2A, AREG,
ARFGEF1, ARSG, ASXL2, ATAD2, ATAD2B, ATM, ATP1A4, ATP2B1, ATP6V0A2, ATP8A1, ATP9A, ATRAID, AVL9, BABAM2, BARD1, BAZ1B, BCAS3, BCL2, BCLAF1, BICRAL, BLM, BMP7, BMPR2, BPTF, BRCA1,
BRCA2, BRD3, BRIP1, BSG, CACNG4, CALCR, CAND1, CANX, CARMIL1, CBFA2T2, CBFA2T3, CBR4, CCM2, CCNI, CD276, CDH15, CDK13, CDK19, CELSR1, CENPP, CEP15, CEP290, CFDP1, CFLAR, CHD1L,
CHD6, CHML, CKAP4, CLN6, CMIP, CMTM6, CNKSR3, CNOT4, COA1, COG5, CREB1, CRYBG1, CTNND2, CUX1, CYP20A1, CYRIB, DAG1, DBF4, DCBLD2, DCDC2, DCPH1, DDX17, DDX3X, DHCR24, DHRS4L2,
DHTKD1, DIAPH2, DLC1, DNAJC11, DNAJC22, DOCK1, DPH6, DPP8, DSCAM, DSPP, DTNB, DTNBP1, DYNLRB1, EARS2, EIF3B, EIF4G1, ELOVL6, ELP2, EMP2, ENOSF1, EP300, EPB41L2, EPB41L5, EPG5, EPHA4,
ERBB3, ERC1, ERGIC1, ERGIC2, ERMP1, ESR1, ESRP1, EVL, EYA2, FAF1, FAM117B, FAM174B, FAM20B, FANCC, FBP1, FBXL17, FBXL18, FGF13, FHIP1A, FIGN, FLOT1, FOSL2, FOXP1, FREM2, FUBP1,
FUS, FYCO1, GAB2, GAPVD1, GAREM1, GATA3, GDE1, GFRA1, GLE1, GMEB1, GNAQ, GNGT1, GNPTAB, GOLGA4, GOLGB1, GPC6, GSE1, H2AZ2, HCFC1, HDGF, HEATR5B, HEATR6, HERC2, HIP1, HIVEP3,
HLA-E, HLCS, HMGN1, HNRNPF, HNRNPK, HNRNPU, HS6ST3, HSCB, HSP90B1, HUWE1, IBTK, ICA1, IFI27, IFI6, IGF1R, IKZF2, IL10RB, IL17RA, IMMP2L, IQANK1, IQGAP1, IRS1, ITGB1, ITGB4, ITPRID2,
KANK2, KANSL2, KDELR1, KIAA1549, KPNB1, KSR2, LARGE1, LDLRAD4, LITAF, LMBR1, LMF1, LMNB1, LNPEP, LRCH3, LRIF1, LRP1B, LRPAP1, LRRFIP2, LTAP1, LTBP1, LY6E, MACROD2, MACROH2A1, MAGED2, MALRD1,
MAML3, MAP2K1, MAP3K2, MARCHF6, MCCC2, MCM3, MCM4, METTL25, MFSD6, MGAT5, MICU2, MLEC, MLLT3, MMS22L, MPP7, MRE11, MROH1, MRTFB, MSH2, MTA3, MTBP, MTHFD1, MTIF2, MTUS1, MYADM,
MYB, MYO5C, N4BP2, NAALADL2, NAP1L1, NAP1L4, NBAS, NBEAL1, NCAPG2, NCK1, NCOA1, NCOR1, NDUFS1, NECAB1, NEO1, NFATC2, NFATC3, NHSL1, NMD3, NMRAL1, NOP53, NPM1, NPNT, NR2F2, NRBP1,
NRP1, NSMCE2, NT5C3A, NUCKS1, NUP205, OSBPL10, OSBPL11, OSBPL9, PACSIN2, PARD3B, PARD6B, PARP4, PATJ, PBX1, PCED1B, PCMTD2, PCYOX1, PDE8A, PDIA4, PDPR, PDS5A, PDS5B, PDXDC1, PDZRN3, PEBP1,
PGCKA1, PGRMC1, PHIP, PHYKPL, PI4KA, PIAS1, PIEZO1, PIK3CB, PLCB4, PLEC, PLEKHA7, PLXDC2, PLXND1, PMEPA1, PODXL, POGK, POGZ, POLA1, POLE, POLR1B, PPP1R13B, PPP1R9A, PPP2R3A, PPP4R3B, PREX1,
PRICKLE2, PRIM2, PRKCE, PRKDC, PRKRIP1, PROSER2, PRPF3, PRPF6, PRRC2B, PSMA5, PSMD4, PTBP2, PTDSS1, PTPN14, PTPRF, PXDN, RAB30, RACK1, RAD51B, RAD51C, RALGAPA2, RAN, RAP1A, RASAL2, RBL1,
RBL2, RBM39, RBM47, RCAN2, RERE, RERG, RFX7, RMND1, RNF130, RNF24, ROCK1, RPL13A, RPL14, RPL3, RPL39, RPLP0, RPN1, RPRD2, RPS15A, RPS18, RPS2, RPS5, RPS6KA5, RPS7, RPS8,
RTN4, SACK1B, SAP130, SATB2, SCUBE2, SCYL2, SDK1, SEMA3C, SEPTIN6, SERPINH1, SF3B3, SFI1, SFTPA2, SGCG, SH3D19, SH3RF1, SHISA9, SIDT1, SIL1, SIN3A, SLC25A2, SLC25A25, SLC25A29, SLC2A10, SLC38A1,
SLC39A1, SLC39A6, SLC4A10, SLC7A2, SMARCA4, SMCHD1, SMG1, SMIM14, SMIM44, SMYD3, SNX14, SNX27, SNX29, SOS1, SPATA7, SPG21, SPIDR, SPTLC2, SQLE, SRRM1, SSH1, SSR1, STAG2, STAT2, STAT5B,
STAT6, STK24, SYCP2, SYNE2, TAOK3, TAPBP, TARBP1, TBC1D32, TCAF1, TCF12, TCF20, TEAD1, TENM3, TFF3, TGOLN2, THRB, THSD4, TIAM1, TIMELESS, TLN2, TM7SF2, TM9SF4, TMCC1, TMEM150C, TMEM164,
TMEM178B, TMEM64, TMPO, TNRC18, TOP6BL, TP53, TPI1, TPT1, TRAPPC9, TRIM25, TRIM37, TRIM56, TRPM7, TSC22D1, TUBB, TXNIP, TXNRD1, UBE3C, UBE4B, UBQLN1, UBXN1, UTRN, VAPB, VIRMA, VPS13D,
VSIG10, WDHD1, WIPI2, WWC2, WWOX, XBP1, XPO1, XRCC2, XRCC5, YLPM1, YWHAB, ZC3H13, ZDHHC20, ZFR, ZKSCAN1, ZMYM2, ZMYM4, ZMYND8, ZNF106, ZNF217, ZNF638, ZNRF1, ZRANB3
